# BC-12-VG35_1uM

Organism: Homo sapiens
Source: Harmonizome dataset NIBR DRUG-seq U2OS MoA Box Gene Expression Profiles
Set type: drug perturbation
Association: gene-drug perturbation associations by differential expression of gene following drug perturbation
Measurement: gene expression by RNA-seq

Dose=1uM, N-{3-[6-(3,6-Dihydro-2H-pyran-4-yl)-7H-pyrrolo[2,3-d]pyrimidin-4-yl]-5-fluoro-2-methyl-phenyl}-2-fluoro-4-(1-hydroxy-1-methyl-ethyl)-benzamide, reversible BTK inhibitor targeting BTK (Novartis, 71230655)

Increased expression (2):
- HAO2 (hydroxyacid oxidase 2)
- ESAM (endothelial cell adhesion molecule)

Decreased expression (1):
- COX8A (cytochrome c oxidase subunit 8A)

Link: https://pubchem.ncbi.nlm.nih.gov/compound/71230655
